Gene set: CYTH4
Species: Homo sapiens
Database: Harmonizome dataset LINCS L1000 CMAP CRISPR Knockout Consensus Signatures
Description: cytohesin 4. The protein encoded by this gene is a member of the PSCD family. Members of this family have identical structural organization that consists of an N-terminal coiled-coil motif, a central Sec7 domain, and a C-terminal pleckstrin homology (PH) domain. The coiled-coil motif is involved in homodimerization, the Sec7 domain contains guanine-nucleotide exchange protein (GEP) activity, and the PH domain interacts with phospholipids and is responsible for association of PSCDs with membranes. Members of this family appear to mediate the regulation of protein sorting and membrane trafficking. The encoded protein exhibits GEP activity in vitro with both ARF1 and ARF5 but is inactive with ARF6. The structures of this gene and CYTH1 are very similar. [provided by RefSeq, Aug 2008] (NCBI Entrez Gene Database, 27128)
Link: https://ncbi.nlm.nih.gov/gene/27128
Set type: gene perturbation
Association: gene-gene associations by differential expression of gene A following perturbation of gene B
Measurement: gene expression by L1000 assay

Increased expression (250):
CXCL12, NTRK2, FABP1, RRS1, EEF1A2, NRN1, BRCA1, EIF5A, ADO, SPARC, IGFBP2, ID1, ALCAM, TMEM158, FGFR3, GGH, PDIA3, COPS7A, NLGN4X, OLFM1, SDC2, ADD3, HBB, FKBP5, OLFM4,
CHN1, DLK1, HOXC6, SLC26A3, BIRC5, NR2F1, MYBL2, NMU, EGR2, CD40, PDE2A, PRDX2, SUCLG2, GATM, HADHA, GCHFR, DPYSL3, FOXM1, HHEX, DNASE1L3, PADI2, A2M, PRKACB, PHLDA1, CLC,
LINC00623, OIP5, DKK3, FBLN5, PLK1, PDE4B, SELENOP, SORD, SLC26A2, THY1, CCNF, NES, ALDOB, LEPR, GPM6A, AP2M1, TCF4, ALPL, GRIA2, MAP2K6, POLR2I, PCSK1, HNRNPA0, DACH1, TMT1A,
C7, LMNB1, GPSM2, ETFB, SORL1, SPC25, LCP1, CPE, PCSK1N, PEA15, PRKDC, ADCY3, NEK2, HMGCS2, DCXR, DHCR24, NID1, CST3, PSMC3, LSM5, PKM, ABHD6, ANXA6, FABP4, STAT3,
NELL2, FABP6, PLTP, EIF4EBP1, PLP1, SLC5A6, RNASEH2A, PTMS, NPTX2, CHGB, EDN3, SMARCD2, C1R, IGFBP4, IFRD2, SFRP1, NDRG2, CDCA4, ALDH5A1, CDCA3, NETO2, PARPBP, TNC, PTPRZ1, ADI1,
CPVL, KIF18B, WNT5A, PBX1, FLOT2, NDN, SLC6A8, PLEKHF2, CXCL14, TFR2, ADH1B, ANP32B, CLIC5, B3GNT1, PHB2, FTO, RNF187, KRT13, RNASE6, SET, MYBL1, CIRBP, TPI1, ATP1A1, HS3ST1,
UGT2B17, COLEC11, PRIM1, NCAPH, DUT, GLB1, HMMR, PLAT, CTSZ, SLC39A8, RLIG1, ADAT1, H1-0, PID1, FECH, CDCP1, ALDH3B2, ABHD10, AQP1, H1-10, CD302, ASF1B, AREG, PPA2, MSMO1,
TFF1, HOXB6, UNG, KIF15, CCL21, ARRB2, FST, CDC42, C4BPA, DCAF11, CLCA1, PRODH, IGFBP5, ICMT, MAGEA3, LMO2, CSPG5, TRIP13, CTSK, FBXO11, SPCS3, EXO1, FBXO21, ATP5ME, MMP3,
HAT1, CDC20, PTP4A2, HSD11B2, SUMO3, TXLNA, DHRS11, DHFR, PDCD4, C8orf33, PLPBP, UQCRC1, DSCC1, CAD, KIF20A, PCCA, PCLO, THYN1, DEFA5, F2R, PQBP1, SEMA5A, ENPP2, ARID4A, IMPDH2,
IDH2, ELK3, ALDOA, MPO, NUCKS1, TAF15, LSM2, LBR, UMOD, ACKR1, AP1S1, HEY1, TRMT5, TMEM38B, NT5DC2, MEPCE, MMP16, ATRAID, PUF60, GGCT, RNF144A, SORBS3, FBXO5, RAD23B, PDLIM2

Decreased expression (250):
CHAC1, TIMM22, IFI27, ATP6V1D, CXCL10, PLAAT3, HSPA1A, POSTN, HSPB1, GATA6, AKR1C3, SERPINB2, MYOF, HSPB8, CCL20, CD55, PLOD2, COG7, TNFSF10, HMOX1, GJA1, FN1, TAP1, PLK2, DDIT3,
AKR1C2, MYO6, ASS1, CXCL11, IFI6, CXCL8, TUFT1, STK26, S100A8, RND3, IFI44L, ATF3, AMOTL2, TES, DPP4, KRT14, NAV3, VEGFA, AMIGO2, S100A9, CFB, AKAP9, HSPA6, RELB, MET,
INPP4B, DAPK1, REXO2, TRIM22, CMAHP, NUDT9, TIPARP, ELOVL5, ADAM10, VLDLR, SERPINH1, RGS16, MLPH, DNAJA3, STAT1, GPRC5A, DSP, DNAJB2, NXN, SERPINB8, PARP12, TNFRSF10B, NEU1, PSMB9, SLC2A6,
AAMDC, NOTCH2NLA, MEIS2, DKK1, GZMA, AKR1C1, GLA, CCL5, RIT1, MCM2, PEG10, XAF1, PRSS23, KLRK1, CRYAB, CITED2, MX1, CXCL13, FLRT3, HSPA4L, AHNAK2, CDKN1A, ALDH7A1, MAST4, FRMD4B,
AGAP1, STX3, FGFR1, OAS1, RGS4, ATP6V1E1, PLAAT4, ME1, IGF2R, RSAD2, ZFP36, TUBB2A, PIEZO2, PERP, MICAL1, ADGRL2, CX3CR1, UBE2L6, AKR1B10, CXCL9, PLS3, JMJD6, PGGHG, CD69, PYCARD,
MVP, PXDN, CASP7, SENP6, SAT1, ANXA3, CHORDC1, TNFRSF12A, UPK1B, NKG7, EZR, STK38, EFNB2, DUSP14, UCHL1, RALB, ABLIM1, KRT17, ISG15, IRF1, MYC, TFPI2, PFKP, IRF9, CTH,
UBR4, BCHE, OFD1, FSTL1, SULT1C2, GZMH, PLS1, BECN1, GLRX, RABGGTB, AKR1B1, IFIT3, GULP1, FHL2, GADD45A, SMAD7, MPDZ, IER5, ITSN2, SPATS2L, KLK11, TJP2, RIGI, STEAP1, ITGAM,
OGFRL1, BAZ2B, CTSL, MIR22HG, LGALS8, FNDC3B, IRS1, HOPX, CDK7, PHF11, ALDH2, NPR2, CDC16, IFRD1, USP18, ADAMTS1, WWC3, SLC38A6, DUSP5, KLK5, FZD5, PARD3, SHTN1, YTHDC1, DIPK1A,
FBN2, SSX1, DNM1L, SPART, AFF1, CPM, IL32, KRT16, DUSP10, SERPINB1, UVRAG, CAPN2, BTG2, COL5A2, ADGRG6, OGT, IFIT1, CCN2, CAPN3, RSRC2, NPC1, CTSA, TTC17, PGF, KLF2,
SLC12A7, COMMD3, AKAP8, RGS20, ATP2B4, S100A7, EIF2S2, MYRF, TSPAN3, VEGFC, PTPRK, KLC1, P3H2, HBP1, CD3D, ANXA4, ASXL2, NPIPB3, LCN2, TDRD7, UBR2, S100A11, ADAMTS5, TNFSF4, KCNJ15
